Set: BRD-K95655893_VEGF Receptor 3 Kinase Inhibitor, MAZ51_VCAP_24.0_h_10.0_um
Species: Homo sapiens
Database: Harmonizome dataset LINCS L1000 CMAP Signatures of Differentially Expressed Genes for Small Molecules
Set type: small molecule perturbation
Association: gene-small molecule associations by differential expression of gene following small molecule perturbation
Measurement: gene expression by L1000 assay

Increased expression (10):
- 1060P11.3
- APOBEC3B (apolipoprotein B mRNA editing enzyme catalytic subunit 3B)
- AURKA (aurora kinase A)
- CCNA2 (cyclin A2)
- CDC25B (cell division cycle 25B)
- CLEC2B (C-type lectin domain family 2 member B)
- DKK1 (dickkopf Wnt signaling pathway inhibitor 1)
- KIF20A (kinesin family member 20A)
- KIF2C (kinesin family member 2C)
- TOX3 (TOX high mobility group box family member 3)

Decreased expression (12):
- CAST (calpastatin)
- CD44 (CD44 molecule (IN blood group))
- CD74 (CD74 molecule)
- CHI3L1 (chitinase 3 like 1)
- DDX3Y (DEAD-box helicase 3 Y-linked)
- EIF1AY (eukaryotic translation initiation factor 1A Y-linked)
- FHL1 (four and a half LIM domains 1)
- IGL (immunoglobulin lambda locus)
- LYZ (lysozyme)
- MMP7 (matrix metallopeptidase 7)
- MYC (MYC proto-oncogene, bHLH transcription factor)
- NEFL (neurofilament light chain)
